Gene list: BRD-K57977694
Species: Homo sapiens
Database: Harmonizome dataset LINCS L1000 CMAP Chemical Perturbation Consensus Signatures
Set type: small molecule perturbation
Association: gene-small molecule associations by differential expression of gene following small molecule perturbation
Measurement: gene expression by L1000 assay

Increased expression (80):
FASTKD5, SMAD3, CHN1, ANKRD40CL, CRYBG2, DTNA, CLCA4, CTNNA2, PTTG1IP, DEFA5, EPHX3, KRT20, MYO1A, GPA33, CDHR2, GPR22, REG1A, NMBR, PTH2R, ABCD3, TMBIM1, REG3A, NAT2, UGT2A3, UNC45A,
ADGRL3, HHLA2, CASP5, MAP7, TUBA1C, FKBP1B, DHCR7, ATP10B, RNF128, SSUH2, AFF2, APOB, REG1B, POLR3F, PARD6B, SULT1B1, ZNF835, PSORS1C2, ASB4, LMO3, NDRG4, XIAP, VILL, IL22RA1, DHCR24,
ANKRD34C, RIT2, BAIAP2L2, LMNA, GABRB1, ABLIM1, TXNDC9, AMD1, HOXC5, ACSBG1, NTS, IREB2, CLCA1, RNF186, NSFL1C, ZNF816, RPS29, ZNF552, OR7E14P, LRRC19, TUBAL3, RAB27B, MSMO1, GPR39, EXT2,
SPINK4, UNC93A, SPATA31F2P, LAMB4, APOA4

Decreased expression (68):
KIF14 CCL15 SCRN1 GOLGA2P5 RNF167 MATK CD8A ENGASE CISH ASPM KLKB1 LAX1 CXCR3 MNAT1 AMPD3 KLRK1 NGFR DHTKD1 RABGAP1 CTDSPL NPHS1 CD2 APOBEC3G NOD1 ATM
EGF IGFALS CPNE7 PMPCA TTLL3 MVB12B MED14 RBM23 CHD9 CNTN2 NIBAN1 RNPEP HS3ST3A1 ETS1 NCKAP1L ZNF3 OGDHL ITK ABCC10 AOC4P LRRC14 EBLN2 SMS MC1R TCF25
NCALD PWWP3A KMO TARBP1 SOD3 C7 CNTRL SASH3 GZMH PHLDA3 RAD54L2 CENPF PLIN1 CCL19 FASLG WHRN IL2RB PRPS2
